Organism: Homo sapiens
Source: Harmonizome dataset Tahoe Therapeutics Tahoe 100M Perturbation Atlas
Set type: drug perturbation
Association: gene-drug perturbation associations by differential expression of gene following drug perturbation
Measurement: gene expression by RNA-seq

Increased expression (100):
VIM, LDHA, GLIS3, IQCJ-SCHIP1, HSP90AB1, ANKRD1, VCAN, ENO1, HLA-E, HMGA2, DCBLD2, HSP90AA1, CDH13, HDAC9, IGF2BP3, TPT1, ASPH, ITGA2, ATRX, PGK1, EDIL3, EGR1, PTPRK, ZBTB38, STC1,
BICC1, TGFBI, PLOD2, NAP1L1, SFRP1, MAP1B, IMMP2L, NAV1, CD44, INHBA, BNIP3L, DDIT4, COL6A3, CALM1, CREB5, SQSTM1, MKI67, COL1A2, ZBTB20, TRIO, CDK6, OSBPL8, TNFAIP3, PSD3, RPS12,
PHLDA1, SYNJ2, PRSS23, ARL6IP1, SPARC, ITGA3, EIF4G2, IGFBP7, SET, JUN, TFPI, MAGI2, RAI14, LAMP2, ZMYND8, SLC16A3, WFDC10B, EIF3A, CAMK1D, GADD45B, F2R, C6orf62, ERGIC1, CAVIN1, SOX9,
MBNL1, ZFP36L1, KRT19, LGALS12, BRD2, CALR, IL1RAPL1, PRRC2C, LMNA, CSDE1, IER3, FBXL17, SH3KBP1, ALCAM, SEMA3A, TOP2A, HLA-A, NFATC2, EHBP1, CEP112, EXT1, ID3, GPBP1, UACA, TRIM55

Decreased expression (100):
GAPDH, SOD2, RPS6, NAMPT, RPL35A, FNDC3B, RPS19, RPS23, PABPC1, RPLP1, ELL2, TMSB10, FN1, HLA-B, HIF1A, RPL23, PPARD, EIF1, MT2A, MYH9, EEF2, PCBP2, WTAP, ACTG1, RPLP2,
PHLDB2, NT5C2, LOC112694756, UGCG, NAV2, RBCK1, GBE1, RPL32, MARCKS, UBC, SDK1, RPL11, PHIP, YBX1, OGA, SPAG9, POLR2A, SCD, EPAS1, GOLGA4, TSC22D2, ITGB1, EEF1A1, CCNL1, RPL28,
SNX14, TAPBP, HELZ, RPL19, FHIP1A, MYOF, FNIP1, RPL35, OPTN, ARRDC3, RPS11, FLNB, TNS3, RPS10, FOXO3, NABP1, RPS4X, STAT3, RPS21, DEK, RPS29, NAP1L4, RPL34, RPL8, HSPA5,
RPL36, RPS27, FMNL2, CANX, CLIC4, BCKDHB, PIK3C2A, DUSP5, PRELID2, RPS14, MSN, RPL5, ARF4, MARCHF6, TRA2A, GGNBP2, IGFBP3, CTNNA1, IFIT2, STAG2, TENT5A, ZNF451, RIGI, RPS20, MAP3K2

Set: Trifluridine_SNU-423
Trifluridine perturbation in SNU-423 cell line (Tahoe Therapeutics)
